Organism: Homo sapiens
Source: Enrichr library LINCS L1000 Chem Pert
Set type: genes differentially expressed after treatment with a drug or compound
Resource: https://clue.io/

Up-regulated or higher (62):
- ADIRF (adipogenesis regulatory factor)
- AGTR1 (angiotensin II receptor type 1)
- AKAP12 (A-kinase anchoring protein 12)
- ALDOB (aldolase, fructose-bisphosphate B)
- ANG (angiogenin)
- BEX1 (brain expressed X-linked 1)
- BEX4 (brain expressed X-linked 4)
- BST2 (bone marrow stromal cell antigen 2)
- CAMK2N1 (calcium/calmodulin dependent protein kinase II inhibitor 1)
- CFB (complement factor B)
- CFI (complement factor I)
- CP (ceruloplasmin)
- CYFIP2 (cytoplasmic FMR1 interacting protein 2)
- DDX17 (DEAD-box helicase 17)
- DDX3Y (DEAD-box helicase 3 Y-linked)
- DEPP1 (DEPP autophagy regulator 1)
- DLK1 (delta like non-canonical Notch ligand 1)
- DNAJC6 (DnaJ heat shock protein family (Hsp40) member C6)
- EFNA1 (ephrin A1)
- F13A1 (coagulation factor XIII A chain)
- F5 (coagulation factor V)
- FEZ1 (fasciculation and elongation protein zeta 1)
- FKBP1B (FKBP prolyl isomerase 1B)
- FOLR1 (folate receptor alpha)
- GATM (glycine amidinotransferase)
- GSTA1 (glutathione S-transferase alpha 1)
- HBB (hemoglobin subunit beta)
- IFI27 (interferon alpha inducible protein 27)
- IFI44L (interferon induced protein 44 like)
- ISG15 (ISG15 ubiquitin like modifier)
- KRT7 (keratin 7)
- LIMCH1 (LIM and calponin homology domains 1)
- MAOB (monoamine oxidase B)
- MT1E (metallothionein 1E)
- MT1M (metallothionein 1M)
- MT1X (metallothionein 1X)
- MX1 (MX dynamin like GTPase 1)
- NPTX2 (neuronal pentraxin 2)
- PCSK6 (proprotein convertase subtilisin/kexin type 6)
- PLAAT3 (phospholipase A and acyltransferase 3)
- PPA1 (inorganic pyrophosphatase 1)
- PPBP (pro-platelet basic protein)
- PRDX2 (peroxiredoxin 2)
- PRKAR2B (protein kinase cAMP-dependent type II regulatory subunit beta)
- RAPGEF5 (Rap guanine nucleotide exchange factor 5)
- RNASE1 (ribonuclease A family member 1, pancreatic)
- RNASE4 (ribonuclease A family member 4)
- RTN1 (reticulon 1)
- SCG2 (secretogranin II)
- SERPINA3 (serpin family A member 3)
- SLC12A2 (solute carrier family 12 member 2)
- ST6GALNAC5 (ST6 N-acetylgalactosaminide alpha-2,6-sialyltransferase 5)
- SYBU (syntabulin)
- TCIM (transcriptional and immune response regulator)
- TF (transferrin)
- TFPI (tissue factor pathway inhibitor)
- TM4SF4 (transmembrane 4 L six family member 4)
- TMT1A (thiol methyltransferase 1A)
- TNFSF10 (TNF superfamily member 10)
- TOX3 (TOX high mobility group box family member 3)
- TPD52 (tumor protein D52)
- TUBB2A (tubulin beta 2A class IIa)

Down-regulated or lower (39):
TXNDC9, CDCA3, BIRC5, ASPM, TOP2A, LUM, ODC1, SATB2, NDC80, DBI, BUB1, CDC20, WIF1, SLC5A6, CIT, UBE2C, TPX2, AURKA, CCNA2, POSTN, YKT6, FBN2, CCNF, IL1R2, PPP2R5E,
KIF20A, EMP2, CDKN3, RPIA, CDK1, DES, CENPA, SLC26A2, LMNB1, CENPF, DLGAP5, KIF14, KIF18B, SFRP1

Gene list: LJP006 A549 24H-palbociclib-0.37
